Organism: Homo sapiens
Source: Harmonizome dataset LINCS L1000 CMAP Signatures of Differentially Expressed Genes for Small Molecules
Set type: small molecule perturbation
Association: gene-small molecule associations by differential expression of gene following small molecule perturbation
Measurement: gene expression by L1000 assay

Increased expression (74):
EMX2, GARS1, TUBB2A, RGS2, XPOT, DDIT4, MSMO1, PHGDH, ASS1, ATF4, TNNT1, TBL1X, XBP1, CA12, IFRD1, CBS, CARS1, SCD, CYP51A1, TSC22D3, STC2, USP33, MTHFD2, CITED2, CRYAB,
HERPUD1, HMOX1, CHMP1B, DUSP1, CAMK2N1, SQLE, PLK2, INSIG1, AQP3, VCAM1, CTH, CCNG2, PSPH, KDM5A, NQO1, TRIB3, 1060P11.3, PCK2, SARS1, FN1, GADD45A, RHOB, CXCL12, ATF3, MUC5AC,
HMGCS1, DDIT3, C1QA, CEBPB, HSPA6, PSAT1, MARCHF6, SIK1, NIBAN1, CEBPG, S100P, SLC38A2, NUPR1, SAT1, SHMT2, BIN1, SLC7A1, KLF2, YPEL5, ASNS, CD24, EIF5A, CHAC1, WARS1

Decreased expression (75):
ABAT AGT ARHGDIB BAZ1A BUB1B CCL2 CCND1 CD200 CES1 CFI COL4A5 CXCL8 CYB5R2 DLK1 DUSP6 EDNRA EDNRB EMP3 ETV1 EXOSC4 FABP1 FAP FEN1 FNDC3B GLIPR1
HMGA2 HNMT IFI16 IFI44 IFI44L IFIT1 IL13RA2 IL1B IL7R LAMP3 LEF1 LGALS1 LPXN LTF MALT1 OAS3 PDSS1 PID1 PLAT PLK1 PNMA8A POSTN PRAME PSD3 RHOBTB3
RIN2 RNH1 SDC2 SERPINA1 SERPINF1 SFN SLC26A2 SLC39A6 SLC39A8 SOX2 SOX4 SPON1 ST3GAL5 TENT5A TGFBI THBS1 TIMP3 TLR4 TMEM100 TMEM87A TPSAB1 TPSB2 VCAN VSNL1 ZMIZ1

Gene set: BRD-K85606544_HKI-272_MDST8_6.0_h_10.0_um
